Belumosudil_A-427
Homo sapiens, Harmonizome dataset Tahoe Therapeutics Tahoe 100M Perturbation Atlas

Belumosudil perturbation in A-427 cell line (Tahoe Therapeutics)

Set type: drug perturbation
Association: gene-drug perturbation associations by differential expression of gene following drug perturbation
Measurement: gene expression by RNA-seq

Increased expression (100):
- HSP90AB1 (heat shock protein 90 alpha family class B member 1)
- HNRNPU (heterogeneous nuclear ribonucleoprotein U)
- SLC2A3 (solute carrier family 2 member 3)
- HNRNPA2B1 (heterogeneous nuclear ribonucleoprotein A2/B1)
- MGAT4C (MGAT4 family member C)
- PTMA (prothymosin alpha)
- NPM1 (nucleophosmin 1)
- ERRFI1 (ERBB receptor feedback inhibitor 1)
- NAP1L1 (nucleosome assembly protein 1 like 1)
- EGLN1 (egl-9 family hypoxia inducible factor 1)
- DNAJC5 (DnaJ heat shock protein family (Hsp40) member C5)
- PABPC1 (poly(A) binding protein cytoplasmic 1)
- EIF4G1 (eukaryotic translation initiation factor 4 gamma 1)
- MED13L (mediator complex subunit 13L)
- EEF2 (eukaryotic translation elongation factor 2)
- NDUFV2 (NADH:ubiquinone oxidoreductase core subunit V2)
- MARCHF6 (membrane associated ring-CH-type finger 6)
- ANXA1 (annexin A1)
- ANKRD12 (ankyrin repeat domain 12)
- HSPA4 (heat shock protein family A (Hsp70) member 4)
- CELF2 (CUGBP Elav-like family member 2)
- AHNAK (AHNAK nucleoprotein)
- HNRNPA1 (heterogeneous nuclear ribonucleoprotein A1)
- EIF3A (eukaryotic translation initiation factor 3 subunit A)
- HSP90AA1 (heat shock protein 90 alpha family class A member 1)
- DIP2B (DIP2 acetate--CoA ligase B (putative))
- SET (SET nuclear proto-oncogene)
- EIF4B (eukaryotic translation initiation factor 4B)
- KDM3A (lysine demethylase 3A)
- NEK7 (NIMA related kinase 7)
- RSL1D1 (ribosomal L1 domain containing 1)
- ZNF292 (zinc finger protein 292)
- PPP4R1 (protein phosphatase 4 regulatory subunit 1)
- TENM3 (teneurin transmembrane protein 3)
- ARHGAP12 (Rho GTPase activating protein 12)
- LARP1 (La ribonucleoprotein 1, translational regulator)
- SF3B2 (splicing factor 3b subunit 2)
- HNRNPH1 (heterogeneous nuclear ribonucleoprotein H1)
- HSPD1 (heat shock protein family D (Hsp60) member 1)
- CRIM1 (cysteine rich transmembrane BMP regulator 1)
- HDGF (heparin binding growth factor)
- CDK17 (cyclin dependent kinase 17)
- RPL19 (ribosomal protein L19)
- MATR3 (matrin 3)
- PA2G4 (proliferation-associated 2G4)
- AXIN2 (axin 2)
- HNRNPH3 (heterogeneous nuclear ribonucleoprotein H3)
- CCT5 (chaperonin containing TCP1 subunit 5)
- DSPP (dentin sialophosphoprotein)
- RNF145 (ring finger protein 145)
- CALR (calreticulin)
- GASK1B (golgi associated kinase 1B)
- XPO1 (exportin 1)
- ZEB1 (zinc finger E-box binding homeobox 1)
- CCNY (cyclin Y)
- PPP2R2A (protein phosphatase 2 regulatory subunit Balpha)
- CLDN1 (claudin 1)
- RPL41 (ribosomal protein L41)
- POLR2B (RNA polymerase II subunit B)
- TM4SF1 (transmembrane 4 L six family member 1)
- DCBLD2 (discoidin, CUB and LCCL domain containing 2)
- WDR43 (WD repeat domain 43)
- FMNL2 (formin like 2)
- CALM2 (calmodulin 2)
- SERBP1 (SERPINE1 mRNA binding protein 1)
- EIF5B (eukaryotic translation initiation factor 5B)
- RERE (arginine-glutamic acid dipeptide repeats)
- THOC2 (THO complex subunit 2)
- CANX (calnexin)
- PPP1R15A (protein phosphatase 1 regulatory subunit 15A)
- GANAB (glucosidase II alpha subunit)
- NCKAP1 (NCK associated protein 1)
- PLK2 (polo like kinase 2)
- MDN1 (midasin AAA ATPase 1)
- RPL14 (ribosomal protein L14)
- ILF3 (interleukin enhancer binding factor 3)
- HSP90B1 (heat shock protein 90 beta family member 1)
- PNN (pinin, desmosome associated protein)
- MLLT10 (MLLT10 histone lysine methyltransferase DOT1L cofactor)
- FAT1 (FAT atypical cadherin 1)
- TFG (trafficking from ER to golgi regulator)
- GNL3 (G protein nucleolar 3)
- PICALM (phosphatidylinositol binding clathrin assembly protein)
- ITGB1 (integrin subunit beta 1)
- RASAL2 (RAS protein activator like 2)
- ENAH (ENAH actin regulator)
- CCDC47 (coiled-coil domain containing 47)
- CARD16 (caspase recruitment domain family member 16)
- MACF1 (microtubule actin crosslinking factor 1)
- YTHDC1 (YTH N6-methyladenosine RNA binding protein C1)
- ANP32B (acidic nuclear phosphoprotein 32 family member B)
- GABARAPL1 (GABA type A receptor associated protein like 1)
- NUCKS1 (nuclear casein kinase and cyclin dependent kinase substrate 1)
- ABCF1 (ATP binding cassette subfamily F member 1)
- KIF5B (kinesin family member 5B)
- HNRNPR (heterogeneous nuclear ribonucleoprotein R)
- RBM27 (RNA binding motif protein 27)
- SRRM2 (serine/arginine repetitive matrix 2)
- SERINC1 (serine incorporator 1)
- DHX15 (DEAH-box helicase 15)

Decreased expression (100):
GAPDH, SEMA3A, RAB7A, EGR1, USP34, TAS2R14, YAP1, AREG, PDE4D, ACTG1, JMJD1C, TMSB10, ANKRD17, NFAT5, ZBTB20, RPS2, TUBA1B, SLC7A11, VMP1, HMGA2, SMC4, NABP1, STARD4, CLTC, SEMA3C,
ZNF804A, BPTF, ATP5F1B, CCND1, LOC112694756, RTN4, ZNF638, ANKS1B, DDIT3, RRM2, ACTR2, NCAPD2, NF1, FTL, SLC38A2, TFPI, LOC102724023, ANKHD1, MORF4L2, WDPCP, SETX, CDH12, PCM1, NPC1, CCDC88A,
MYPN, PHACTR4, ARIH1, RAB1A, BLZF1, LRBA, SIPA1L1, GOLGB1, AP3B1, EDARADD, RAD51B, ATXN2, PCDH7, HELLS, BCAS3, RAB10, MDM2, ZSWIM6, REV3L, INTS6, MMP12, CCSER1, RPS6, AFF4, POLR2A,
MBNL1, VDAC1, PATJ, CCN2, C6orf62, LRRTM4, RPLP1, RANBP17, ADIPOR2, LRRC23, WNK1, MARCHF4, IGF2BP3, ATP11A, PHF14, MYL12A, EIF4G3, TMEM41B, EFNA5, PPP4R3B, ERBIN, FER, SPRED2, MSRB3, KIAA1328
